Facilitates Cd4 Treated Butyrate GSE139631 1
Mus musculus, Enrichr library RNAseq Automatic GEO Signatures Mouse

Study: GSE139631
Set type: genes differentially expressed between conditions of a GEO RNA-seq study

Up-regulated or higher (250):
2810025M15Rik, 5031439G07Rik, Abhd6, Acot7, Actn1, Adgrl1, Adgrl2, Ado, Akap12, Akap17b, Amot, Angptl2, Ankrd34a, Anxa6, Aplp2, Arhgap29, Arid3b, Armcx2, Atp1b1, Axin2, B4galnt4, B4galt5, Bahcc1, Bank1, BC035044,
Bcam, Bcl9l, Bex3, Blk, Blnk, Bmp7, Bspry, Btk, Camkv, Cand2, Cbs, Cbx2, Ccl24, Ccnd2, Ccr8, Cd180, Cd19, Cd24a, Cd28, Cd74, Cd9, Cdkn1c, Cemip2, Ciita, Clgn,
Clstn1, Cnnm3, Col11a2, Coro1c, Crlf1, Csrp2, Ctsl, Ctsz, Cxcr5, Cybb, Cyria, Dact3, Dapl1, Dbn1, Ddn, Cr2, Dennd1b, Dtx1, Eeig2, Efna2, Egfl7, Endod1, Engase, Eno3, Erbb2,
Ergic1, Ets2, Ezr, F11r, F2r, Fam135a, Fasl, Fbln1, Fbxo2, Fgd2, Fkbp5, Foxp1, Gaa, Gbp2b, Gbp7, Gcnt1, Gdf11, Gdpgp1, Glcci1, Gli1, Gnpda1, Gns, Gpc1, Gpr15, Gpr55,
Gss, Gstp1, H2-Aa, H2-DMb2, H2-Eb1, H2-Eb2, H2ac8, H2bc11, H3c3, H3c8, H4c2, H4c4, Hamp, Havcr2, Hmgn3, Homer3, Hspa1b, Icam5, Ighg1, Ighg3, Ighm, Igkc, Iglc1, Iglc2, Iglc3,
Igsf8, Il10, Il17a, Il17f, Il4i1, Irak3, Itm2a, Kcna3, Kctd17, Kif1b, Kif5c, Lax1, Lgmn, Lmna, Lpar2, Lrp11, Lrrc20, Lrsam1, Lyn, Lzts2, Mapk14, Mapk8ip2, Mcoln3, Mpeg1, Mpzl1,
Mpzl2, Ms4a1, Ms4a4b, Mt3, Mtcl1, Myo1e, N4bp1, Napsa, Nek7, Nes, Nfic, Npdc1, Nptxr, Nr2f6, Nrarp, Nrros, Nt5c2, Nt5dc2, Padi4, Pakap, Pald1, Palm, Pax5, Pianp, Pip4k2a,
Plau, Plcg2, Plod1, Pltp, Plxnb2, Pmm1, Pou2af1, Ppp1r1b, Ppp3ca, Prdm1, Prr5, Prrt1, Prss2, Ptpdc1, Ptpn1, Ptpn13, Ptprk, Ptpru, Rasa3, Raver2, Rbpms, Reep2, Rflnb, Ric1, Rnd2,
Rnf144a, Rras2, Rtn4rl1, S100a4, Sack1g, Saxo6, Sgsh, Sh3pxd2b, Slc23a2, Slc4a8, Smpdl3a, Snn, Snx30, Sord, Sp6, Spen, Spib, St14, St3gal5, St6galnac6, Steap3, Syk, Syngr1, Syp, Taldo1,
Tamalin, Tbc1d30, Tcf19, Tcf7, Tesc, Themis2, Tmppe, Tmprss4, Tnfrsf13c, Tnfrsf1b, Tnip3, Tpm2, Trib2, Tspan2, Ttc21b, Ugcg, Vangl2, Vash1, Vcl, Vipr1, Wdfy4, Wwc2, Xirp1, Zfp385a, Znfx1

Down-regulated or lower (250):
2610021A01Rik, 2700099C18Rik, Abca1, Ahcyl1, AI314180, Ak4, Akap9, Aldh1l2, Ankrd37, Ap3b1, Araf, Arhgdig, Armcx3, Arrdc3, Asns, Atf3, Atf5, Atg13, Atp6ap1, Atxn2l, Atxn7l2, B230219D22Rik, Bag2, Bbc3, Bbx,
BC003331, Bet1, Birc3, Bltp3a, Bmpr1a, Brd8, Btla, C9orf72, Cbr4, Ccr3, Cd2, Cd200, Cd5, Cd6, Cdca2, Cebpg, Ciart, Cirsr, Clk1, Clk4, Clpx, Cnot7, Crebzf, Csnk1a1, Ctdspl2,
Cth, Ddit3, Ddrgk1, Dennd4b, Dglucy, Dipk2a, Dnajc5, Dtx3l, Egln3, Eif2ak2, Eif4ebp1, Elovl6, Emc10, Epc1, Epm2aip1, Erlin1, Exosc8, Fam216a, Fam241a, Fas, Fbxo4, Fbxw9, Fermt3, Flot2, Fzd7,
G2e3, Gadd45a, Gbp10, Gbp5, Gbp9, Gde1, Gfpt1, Ghitm, Gja1, Gm10406, Gm6548, Gng5, Gnpda2, Gpbp1l1, Gpd2, Gpx4, Gvin1, H2-Q4, H2-T23, Hdlbp, Helz2, Higd1a, Hnrnph3, Cpd, Idh3g,
Ifi27l2a, Ifitm3, Igbp1, Ing1, Ints6l, Iqcb1, Irf7, Irf9, Isg15, Jak2, Jmjd6, Jun, Jund, Kcnq5, Kctd9, Kdm3a, Kdm4a, Kdsr, Kmt5b, Lgals3bp, Lmbrd1, Lonp1, Lrrc41, Ltb, Ly75,
Map3k20, Pcm1, Mettl22, Mettl9, Mfhas1, Mgll, Micu2, Mix23, Atr, Mov10, Mthfd1l, Mycn, Mzt1, Nadk2, Nampt, Nckap1, Ncs1, Nek1, Niban1, Noct, Nr4a2, Nsa2, Nub1, Oasl1, Odc1,
Parp10, Parp11, Parp9, Parvg, Pck2, Pde7a, Pdik1l, Pfkl, Phf10, Phf19, Pias2, Piga, Pign, Plod2, Plpp5, Pnpla8, Poglut3, Ppp4r3b, Prdm5, Prelid2, Psen1, Psmd8, Psrc1, Ptpn2, Rad21,
Rb1cc1, Rbm5, Rest, Rfc3, Rfx5, Rhbdd1, Rlf, Rnf19b, Rpl22l1, Rsf1, Sap30, Sars1, Sav1, Sgpp1, Sh3rf1, Shisa5, Slc17a6, Slc19a2, Slc2a1, Slc35a1, Slc37a4, Slc38a6, Slc39a1, Slc4a11, Slc5a3,
Slc6a9, Slc7a3, Slfn1, Snx13, Soat2, Spin4, Srp68, Stat2, Stat5a, Stat6, Stc2, Stil, Supt20, Syce2, Tap1, Tapbpl, Tfdp2, Tigd2, Tmem170b, Tmem214, Tmtc2, Tnfrsf25, Tpi1, Trib3, Trim12c,
Trim24, Trim30a, Trim30d, Ttk, Ttc9c, Tube1, Txnrd2, Uba1, Uba7, Ufc1, Ufl1, Ulk2, Unc13d, Usf2, Vegfa, Wipi2, Wsb1, Zbtb35, Zc3h12d, Zfp429, Zfp609, Zfp740, Zfp948, Zhx2, Znhit1
